# 7d KC

Organism: Rattus norvegicus
Source: Enrichr library TG GATES 2020
Set type: genes differentially expressed in rat or human cells and tissues after a compound
Resource: https://toxico.nibiohn.go.jp/english/

Genes (157):
Ablim3, Adh4, Aif1, Akap8l, Alas1, ALDR5, Als2cl, Aox1, Apoa4, Arrdc2, Tat, Atxn7l1, Baiap2l1, Bcar3, Bckdhb, Bhlhe40, C2h4orf46, Cacna1f, Ccdc25, Ccn2, Cdc42ep4, Chchd4l1, Cish, Clca2, Cpt1a,
Crem, Csnk1d, Csnk1g3, Cst3, Cyfip2, Cyp3a23-3a1, Cyp7a1, Cyp8b1, Dbr1, Dusp1, Dusp5, Dusp6, Eeig2, Egr1, Ephx1, Exph5, Extl1, Fahd1, Fgl2, Filip1l, Fnbp4, Foxa2, Foxo1, Fzd1, Gadd45a,
Gadd45g, Gpt, Gsta3, Helz2, Herpud1, Hexim1, Hhex, Hnrnpu, Hycc2, Id4, Idi1, Ier2, Ier3, Ier5, Ikzf5, Il6r, Ildr2, Inhba, Insig1, Ip6k2, Irf1, Irf2bpl, Irs2, Jun, Klf15,
Klf3, Klf6, Lmnb1, LOC100912031, LOC102555400, Lpin1, Lrp5, Lrtm2, Ly6e, Mcur1, Mef2a, Mfsd2a, Micu3, Mlc1, Mpzl2, Ms4a6a, Myc, Nat2, Nedd9, Nfil3, Noct, Nr0b2, Nrip1, Nupr1, Onecut2,
Otub2, Pcdh18, Pctp, Pdgfrb, Pdyn, Phlda3, Pim3, Pld4, Polg2, Ppp1r10, Ppp1r14a, Pptc7, Rbm39, Rgs3, Ripk2, Ripk4, Rnd3, Rnf125, Rps6ka5, Rtn4rl1, Rtp3, Sall1, Sdc4, Sephs2, Skil,
Slc10a2, Slc22a8, Slc25a15, Slc35a5, Slc38a2, Slc38a3, Slc6a6, Slco1a4, Slfn3, Sowahb, Spring1, Sult1c2a, Tbc1d31, Tmem176a, Tnfsf13, Topbp1, Topors, Trak1, Tsc22d3, Tsku, Usp2, Vgll4, Vsig10, Wsb1, Zfp189,
Zfp207, Zfp354a, Zfp467, Zfp654, Zfp780b, Zkscan1, Zscan5b
